Organism: Homo sapiens
Source: Enrichr library LINCS L1000 Chem Pert
Set type: genes differentially expressed after treatment with a drug or compound
Resource: https://clue.io/

Up-regulated or higher (25):
- ASMT (acetylserotonin O-methyltransferase)
- EBP (EBP cholestenol delta-isomerase)
- C5 (complement C5)
- ASGR2 (asialoglycoprotein receptor 2)
- IPO9 (importin 9)
- CUL3 (cullin 3)
- DDX19A (DEAD-box helicase 19A)
- ATXN7L1 (ataxin 7 like 1)
- H4C4 (H4 clustered histone 4)
- AKR1C1 (aldo-keto reductase family 1 member C1)
- GCAT (glycine C-acetyltransferase)
- CDC45 (cell division cycle 45)
- HADHB (hydroxyacyl-CoA dehydrogenase trifunctional multienzyme complex subunit beta)
- GUF1 (GTP binding elongation factor GUF1)
- REX1BD (required for excision 1-B domain containing)
- ELK4 (ETS transcription factor ELK4)
- AFF1 (ALF transcription elongation factor 1)
- CASP10 (caspase 10)
- BCAT1 (branched chain amino acid transaminase 1)
- NALF2 (NALCN channel auxiliary factor 2)
- DSP (desmoplakin)
- ALDH6A1 (aldehyde dehydrogenase 6 family member A1)
- RETREG2 (reticulophagy regulator family member 2)
- CYP2A7 (cytochrome P450 family 2 subfamily A member 7)
- CCDC92 (coiled-coil domain containing 92)

Down-regulated or lower (33):
- GABPB1 (GA binding protein transcription factor subunit beta 1)
- OXCT1 (3-oxoacid CoA-transferase 1)
- PUF60 (poly(U) binding splicing factor 60)
- NUP88 (nucleoporin 88)
- CBFA2T2 (CBFA2/RUNX1 partner transcriptional co-repressor 2)
- CXCR5 (C-X-C motif chemokine receptor 5)
- NR4A3 (nuclear receptor subfamily 4 group A member 3)
- HNF4A (hepatocyte nuclear factor 4 alpha)
- HTR3A (5-hydroxytryptamine receptor 3A)
- COL16A1 (collagen type XVI alpha 1 chain)
- TLE6 (TLE family member 6, subcortical maternal complex member)
- ENSA (endosulfine alpha)
- IGHMBP2 (immunoglobulin mu DNA binding protein 2)
- NOX4 (NADPH oxidase 4)
- IMPG1 (interphotoreceptor matrix proteoglycan 1)
- CDH6 (cadherin 6)
- PLEKHH3 (pleckstrin homology, MyTH4 and FERM domain containing H3)
- POLD4 (DNA polymerase delta 4, accessory subunit)
- APMAP (adipocyte plasma membrane associated protein)
- IFNA14 (interferon alpha 14)
- NPM1 (nucleophosmin 1)
- MIA2 (MIA SH3 domain ER export factor 2)
- CEP68 (centrosomal protein 68)
- BEX4 (brain expressed X-linked 4)
- ITGA2 (integrin subunit alpha 2)
- NUDT7 (nudix hydrolase 7)
- HMOX1 (heme oxygenase 1)
- CLU (clusterin)
- BRD3OS (BRD3 opposite strand)
- ATP2B2 (ATPase plasma membrane Ca2+ transporting 2)
- PLPBP (pyridoxal phosphate binding protein)
- CD40 (CD40 molecule)
- ZNF83 (zinc finger protein 83)

Gene set: CPC004 VCAP 6H-pindolol-10.0
